# GSE94849 7 V 5 PINOMETOSTAT HUMAN

Organism: Homo sapiens
Source: Enrichr library RummaGEO DrugPerturbations 2025
Set type: genes differentially expressed after treatment with a drug or compound
Resource: https://rummageo.com/

Up-regulated or higher (740):
AAK1, ABCA1, ABCA13, ABLIM3, ACD, ACP3, ACVR2A, ACVRL1, ADA2, ADAMTS5, ADAMTSL3, ADAP2, ADCY1, ADCY2, ADCY8, ADGRA3, ADGRE1, ADGRE2, ADGRG5, ADGRL2, ADORA3, ADPRH, AHNAK, AIFM2, AIG1,
AKR1C1, AKR1C3, AKR1E2, ALDH3A2, ALDH3B1, ALS2, AMPD3, AMY2B, ANKDD1A, ANKRD18A, ANKRD34B, ANOS1, ANTXR1, ANTXR2, ANXA1, ANXA3, AOAH, AP3B2, AQP9, AREG, ARHGAP24, ARHGAP26, ARHGAP31, ARHGAP32, ARL17A,
ARRB1, ART3, ASAP1, ASB13, ASIC2, ASPH, ASPNAT, ASRGL1, ATG7, ATP6V0A1, ATP6V1B2, ATP7B, ATP8B4, ATXN1, AVIL, AXL, AZU1, BCAR1, BCL11B, BCL2A1, BCL2L15, BCO2, BDKRB2, BEST1, BHLHE41,
BIN2, BIVM, BLTP1, BMERB1, BMP2, BMX, BPI, C19orf38, C1orf162, C1QC, C3, C3orf62, C3orf80, C5AR1, C5AR2, C6orf132, C8orf88, CA2, CA8, CACNA1A, CACNA1E, CACNA2D3, CACNA2D4, CADM1, CAPN2,
CAPN3, CAPRIN2, CARD14, CARD6, CASS4, CCBE1, CCDC125, CCDC30, CCDC9B, CCL2, CCL5, CCND1, CCND2, CD101, CD177, CD1D, CD1E, CD209, CD244, CD276, CD300A, CD300C, CD300LF, CD33, CD68,
CD93, CDA, CDCP1, CEACAM1, CEACAM21, CEACAM4, CEACAM8, CEBPA, CEBPE, CFAP70, CFLAR, CFP, CHI3L1, CHST13, CHST2, CKAP4, CLCF1, CLCN1, CLDN22, CLDN23, CLEC10A, CLEC4D, CLEC6A, CLIP4, CLMN,
CLTCL1, CMKLR1, COL13A1, CORO2A, CPEB4, CPED1, CPNE4, CPNE8, CPPED1, CR1, CR1L, CRISPLD2, CROT, CSF2RA, CSF2RB, CSGALNACT1, CSGALNACT2, CTBP2, CTSH, CTSK, CTTNBP2, CXCL1, CXCL16, CXCL3, CXCL8,
CXCR1, CXCR2, CXXC1, CYB5R2, CYP19A1, CYP2S1, CYP4F3, DAPK1, DAPK2, DCSTAMP, DDIT4L, DDX60L, DEFB1, DEPDC7, DES, DGAT2, DHRS9, DHX57, DLX5, DMTF1, DMXL2, DNAAF11, DNER, DOCK4, DOCK5,
DPEP2, DPYD, DSE, DST, DTNA, DYNC2H1, DYNLT5, DZIP1L, ECHDC2, EDN1, ELAVL4, EMILIN2, EML5, EN2, ENPP4, ENTPD1, ENTPD7, EPB41L3, EPN2, ERC2, ERN1, EVI5, EXD2, EYA2, F13A1,
F3, F5, FAM131A, FAM135B, FAM13A, FAM20C, FAM90A11, FAM90A24, FAN1, FAR2, FBN2, FBXL13, FBXO9, FCAR, FCER1G, FCGR1A, FCGR2A, FCGR2B, FCHO2, FCN1, FCRL1, FCRLB, FFAR4, FGD4, FGL2,
FHDC1, FHIP1A, FKBP14, FMNL2, FN1, FNDC10, FNDC3B, FOLR3, FOXQ1, FPR1, FRMD4A, FRY, FXYD6-FXYD2, FYB1, G0S2, GALM, GALNS, GARIN1A, GAS6, GATA1, GATA2, GATA6, GBP2, GBP5, GCNT2,
GDA, GFI1, GFRA2, GGT1, GHRL, GIMAP4, GIMAP8, GK5, GLIPR2, GLIS3, GNG11, GOLGA7B, GP6, GPAT2, GPC5, GPR158, GPR27, GPR39, GPR84, GPR88, GRAMD1B, GSAP, GSTO2, GTSF1, H1-0,
HAL, HAVCR2, HDX, HEY1, HGSNAT, HIPK2, HLA-DRB4, HMOX1, HNRNPLL, HOMER1, HOXB3, HOXB4, HPGD, HRH4, HSPA4L, HTR7, HTRA1, IBSP, IER3, IGF1R, IGF2BP1, IGSF10, IGSF6, IL10RA, IL18R1,
IL1B, IL1R2, IL1RN, IL33R, IL6R, INKA2, INPP4B, INTS6L, IPCEF1, IRAG1, IRAK2, IRF8, IRS2, ITGA1, ITGA3, ITGA7, ITGAM, ITGB5, ITLN1, ITM2C, ITPRIPL2, ITSN1, JAG1, JAKMIP2, JDP2,
JHY, KCNC4, KCNE3, KCNK13, KCNQ3, KCTD3, KDM6B, KIF21A, KL, KLF4, KLF7, KLHL29, KREMEN1, KRT23, KRT32, KRT37, KRT81, KYNU, LACC1, LGALS3, LHFPL2, LILRA1, LILRA6, LIN7A, LMNA,
LOC124905743, LOXL3, LPL, LRG1, LRMDA, LRP12, LRP1B, LRP6, LRRC25, LRRC74A, LRRK2, LTBP1, LTF, LYPD8, LYST, MAF, MAFB, MAMLD1, MANSC1, MAP10, MAP4K3, MAPK10, MARCKS, MB21D2, MCEMP1,
MCTP1, MEIKIN, MGAM, MGAM2, MGLL, MICAL2, MITF, MMP28, MMP8, MMP9, MOCS1, MPO, MPZ, MRAS, MRC1, MS4A14, MS4A4E, MS4A6A, MSRA, MTARC2, MTMR11, MTSS1, MTUS1, MUC20, MXD1,
MYH11, MYO1E, MYO5A, MYOF, MYT1, NACC2, NAIP, NAV3, NBPF1, NBPF10, NBPF11, NBPF14, NCAM1, NCF2, NCOA1, NDRG2, NEB, NFAM1, NFAT5, NFE2, NFKBID, NFKBIZ, NHSL2, NIBAN1, NLGN3,
NLRC4, NOS1AP, NOTCH2, NOTCH2NLB, NPBWR1, NPHP3, NPL, NQO2, NR6A1, NRP1, NUAK1, NUDT12, OLAH, OLFML2B, OLIG1, OPRD1, OR13A1, OSBPL1A, OSCAR, OTULINL, P2RY12, P2RY2, P2RY6, PALLD, PAPLN,
PAQR5, PARVB, PCCA, PCDHB16, PCLO, PCNX1, PCNX2, PCSK6, PDE2A, PDK4, PDLIM4, PDXK, PEAK1, PECAM1, PGA3, PGAP1, PGPEP1, PHF21A, PHLDA1, PHOSPHO1, PID1, PIK3CB, PILRA, PIWIL4, PLA2G4A,
PLAC8, PLBD2, PLCB1, PLD3, PLEK, PLEKHA1, PLEKHA5, PLEKHH1, PLPP2, PLPPR3, PLXDC2, PNMA6A, PODXL2, POM121, POM121C, POMZP3, POU2F2, PPARG, PPFIA2, PPFIBP2, PPL, PPM1L, PRDM1, PRDM8, PRKCA,
PRKCD, PRKCSH, PRKD2, PRRG4, PRSS21, PRTN3, PSTPIP2, PTAFR, PTGER4, PTGS2, PTPN12, PTPN13, PTPRE, PTPRJ, PTPRU, PVR, PXDC1, PYGL, RAB32, RAB3C, RAB3IL1, RAI14, RALGAPA2, RAPH1, RASAL2,
RASGRP3, RASSF4, RBM47, RBP4, RBPMS, RDH13, REPS2, RETN, RFLNB, RGPD8, RGS18, RHEX, RILPL1, RIMS2, RIN2, RNASE2, RNASET2, RNF130, RNF149, RNF217, RPS6KC1, RTL8C, RTN1, RYK, S100A6,
SARM1, SASH1, SATB2, SBF2, SCIMP, SCN4B, SCO2, SDC2, SEMA3C, SEPSECS, SERPINA1, SERPINB2, SERTM2, SFMBT2, SH3RF1, SHANK3, SHB, SIGLEC14, SIGLEC7, SIPA1L2, SIRPA, SIRPB1, SLAMF7, SLAMF8, SLC11A1,
SLC1A3, SLC22A14, SLC22A15, SLC22A3, SLC22A5, SLC24A4, SLC25A13, SLC25A27, SLC25A37, SLC26A8, SLC2A9, SLC36A1, SLC37A2, SLC38A1, SLC40A1, SLC45A3, SLC46A1, SLC47A1, SLC51A, SLC6A6, SLC7A7, SLC8A1, SLC9A1, SLC9A2, SLC9A9,
SLCO2B1, SLCO3A1, SMC1B, SMIM10L2B, SMPD1, SMPD3, SNX20, SOX13, SOX7, SPATS2L, SPDYE16, SPECC1, SPEF2, SPIRE1, SPOCK1, SRGAP1, SSH1, ST14, STARD8, STX16, SULF2, SUMO4, SYCP2L, SYNE1, SYNJ1,
SYT17, SYT6, SYTL3, TACR1, TAF4B, TAFA2, TANC2, TBC1D12, TBC1D30, TBC1D9, TBXAS1, TCN1, TCP11L2, TESPA1, TET2, TF, TGFBI, TGM2, TGM3, THBD, THEM4, THEMIS2, TIMP3, TINAGL1, TLR2,
TLR6, TMEM158, TMEM236, TMEM63C, TMOD2, TMTC1, TNFAIP6, TNFRSF10D, TNFSF14, TNS1, TOX2, TP53I11, TREM1, TREM2, TREML1, TREML2, TREML4, TRIB1, TSHZ3, TSPAN15, TSPAN32, TSPEAR, TTLL3, TWIST2, TXNRD3,
TYROBP, ULK2, UNC5A, UPK3B, UPP1, VASH1, VCAN, VNN2, VPS13B, VPS37C, VPS8, VSIG4, VSIR, VWA5A, VWDE, WDFY2, WDFY3, WDR11, WSB1, WWC2, XDH, YPEL4, ZBTB38, ZCCHC24, ZMAT1,
ZMYND15, ZNF169, ZNF175, ZNF239, ZNF385A, ZNF438, ZNF445, ZNF516, ZNF532, ZNF541, ZNF577, ZNF618, ZNF703, ZNF804A, ZP3

Down-regulated or lower (1795):
AAGAB, AASDHPPT, AASS, ABCB7, ABCE1, ABHD10, ABHD17B, ABRACL, ACAA2, ACADM, ACBD3, ACLY, ACOT7, ACSL5, ACSS1, ACTG1, ACTR6, ADA, ADAM23, ADD2, ADD3, ADI1, ADO, AFF1, AFF3,
AFG3L2, AGBL5, AGPS, AHCY, AHCYL1, AHSA1, AK2, AKAP12, AKAP7, AKR1B1, AKR1B10, AKR7A2, ALDH18A1, ALDH5A1, ALDH6A1, ALDH9A1, ALDOC, ALKBH5, ALKBH8, ALYREF, AMOTL1, AMZ2, ANAPC1, ANKRD28, ANKRD33B,
ANLN, ANO6, ANP32A, ANP32E, ANXA2, ANXA2R, AP1S1, APCDD1, API5, APOBEC3C, APOBEC3G, APOL3, APOL6, APOLD1, ARCN1, ARF5, ARF6, ARHGAP11A, ARHGDIB, ARHGEF12, ARHGEF6, ARID5B, ARL11, ARLN, ARMC1,
ARMC10, ARPC3, ARPC4-TTLL3, ARPC5, ARPC5L, ARPP19, ARPP21, ASDURF, ASF1B, ASNS, ASPM, ATAD2, ATF4, ATL3, ATP5F1A, ATP5F1B, ATP5F1C, ATP5F1E, ATP5IF1, ATP5MC1, ATP5MC2, ATP5MC3, ATP5MF, ATP5MG, ATP5MJ,
ATP5MK, ATP5PB, ATP5PD, ATP5PO, ATP6V0E2, ATP6V1E1, ATP6V1F, ATP6V1G1, ATP8A1, AURKA, B2M, B3GNT2, B4GALT2, BACH2, BAG2, BANK1, BARD1, BBS7, BBX, BCAP29, BCAR3, BCAS2, BCAT1, BCCIP, BCL10,
BCL2, BCL7A, BCLAF1, BDH2, BIRC5, BLM, BLMH, BLNK, BLOC1S5, BNIP2, BORA, BRCA1, BRD7, BRI3BP, BRIX1, BST2, BTN3A2, BTN3A3, BUB1, BUB1B, BUB3, BYSL, BZW1, BZW2, C11orf58,
C12orf57, C12orf75, C14orf132, C19orf53, C1QBP, C21orf91, C3orf38, C3orf52, C5orf24, C6orf120, C9orf40, C9orf72, CA5B, CAAP1, CACYBP, CALM1, CALM2, CALM3, CALR, CAMK1D, CAMK2D, CAND1, CANX, CAP1, CAPNS1,
CAPRIN1, CAPZA2, CARHSP1, CARM1, CARNMT1, CASP3, CASP4, CASP7, CBFB, CBX1, CBX2, CBX3, CBX5, CCDC25, CCDC69, CCDC77, CCN2, CCNA1, CCNA2, CCNB1, CCNB1IP1, CCNB2, CCND3, CCNF, CCNG1,
CCNG2, CCNT1, CCR7, CCT2, CCT3, CCT4, CCT5, CCT6A, CCT7, CCT8, CD19, CD24, CD2AP, CD320, CD38, CD40, CD47, CD48, CD52, CD53, CD59, CD72, CD74, CD99, CDC20,
CDC23, CDC25A, CDC25C, CDC40, CDC42, CDC5L, CDC6, CDCA2, CDCA4, CDCA5, CDCA7, CDCA7L, CDCA8, CDK1, CDK2, CDK4, CDK6, CDKN1B, CDKN2A, CDKN2D, CDKN3, CDT1, CEBPG, CEBPZOS, CEMIP2,
CENPF, CENPH, CENPL, CENPW, CEP55, CEP57, CEP78, CERS6, CETN3, CFAP20, CFAP298, CFAP97, CGGBP1, CHCHD2, CHCHD3, CHCHD7, CHEK1, CHI3L2, CHML, CHPF, CHST11, CIAO2B, CIPC, CISD1, CKAP2,
CKAP5, CKS1B, CKS2, CLCN3, CLEC2D, CLIC1, CLIC4, CLNS1A, CLPP, CLPX, CLTA, CLTC, CMAS, CMPK1, CMTM7, CMTR2, CNBP, CNKSR3, CNN2, CNOT1, CNOT8, COG6, COIL, COL19A1, COMMD3,
COMMD3-BMI1, COMMD6, COMMD8, COPB1, COPB2, COPG2, COPRS, COPS3, COPS4, COPS8, COPZ1, CORO1C, COX17, COX5A, COX5B, COX6A1, COX6B1, COX6C, COX7A2, COX7B, COX7C, COX8A, CPNE2, CPSF2, CPSF3,
CPSF6, CPXM1, CRIM1, CRKL, CRNKL1, CRTAC1, CRY1, CRYBG1, CRYBG3, CSE1L, CSPG4, CSTF1, CSTF2T, CTCF, CTNNA1, CTNNAL1, CTR9, CUL1, CUTA, CWC15, CXCR4, CXXC5, CYB5B, CYCS, DAAM1,
DAD1, DARS1, DAZAP2, DBI, DCAF12, DCAF13, DCAF16, DCK, DCP2, DCTN3, DCTPP1, DDB1, DDB2, DDOST, DDX1, DDX18, DDX20, DDX47, DDX50, DDX56, DDX6, DEK, DENND11, DEPDC1, DEPDC1B,
DERA, DERL3, DGKH, DHCR24, DHCR7, DHFR, DHX15, DHX40, DHX9, DIRAS1, DIS3, DKC1, DLAT, DLGAP5, DMAC1, DMAP1, DNA2, DNAJA1, DNAJA2, DNAJB6, DNAJC1, DNAJC19, DNAJC5, DNAJC8, DNAJC9,
DNM1L, DNMT3B, DPH5, DPYSL2, DR1, DRAXIN, DSCC1, DTL, DTX3L, DUSP6, DUT, DYNC1I2, DYNLL1, DYNLL2, DYRK3, E2F1, E2F2, E2F8, EBF1, ECH1, ECHS1, ECI2, ECT2, EEF1A1, EEF1B2,
EEF1E1, EEF1G, EEF2, EEIG2, EFNB2, EGLN1, EID1, EIF2A, EIF2S1, EIF2S2, EIF2S3, EIF3D, EIF3E, EIF3F, EIF3H, EIF3I, EIF3K, EIF3L, EIF3M, EIF4A1, EIF4A2, EIF4A3, EIF4B, EIF4E, EIF5,
EIF5AL1, ELAVL1, ELL3, ELOF1, EMP3, ENO1, ENOPH1, ENPP1, ENSA, EPB41, EPB41L2, EPRS1, EPS8L2, ERAP2, ERCC6L, ERGIC1, ERH, ERMP1, ERP29, ESYT2, ETAA1, ETFA, ETS1, ETV4, ETV5,
EWSR1, EXO1, EXOSC3, EXOSC9, EZH2, EZR, F2RL3, FAABTP, FABP5, FADS2, FAIM, FAM111A, FAM111B, FAM117B, FAM20B, FAM32A, FAM3C, FANCF, FANCI, FARP2, FASTKD2, FAU, FBL, FBXL3, FBXO21,
FBXO5, FBXO7, FBXW11, FCRLA, FDFT1, FDPS, FEN1, FKBP4, FKBP5, FLII, FLT1, FLT3, FNBP1, FOCAD, FOXM1, FOXO1, FOXP1, FRYL, FUBP1, FUNDC1, FUNDC2, FXYD5, FYTTD1, G2E3, G3BP1,
G3BP2, GABARAPL2, GABPA, GABPB1, GALNT2, GAPDH, GARS1, GART, GAS7, GBP4, GCSAM, GDI2, GDNF, GEMIN5, GFPT1, GGCT, GHITM, GINS2, GINS3, GLDC, GLOD4, GLUL, GLYAT, GMNN, GMPS,
GNA12, GNA13, GNAI1, GNAI3, GNAQ, GNAS, GNAZ, GNB1, GNG7, GNL3, GNPAT, GOLGA8N, GOLM2, GOPC, GORASP2, GOT2, GPAM, GPATCH11, GPATCH4, GPD1L, GPD2, GPN1, GPN3, GPRIN1, GPSM2,
GRAP, GRID1, GRK3, GRM4, GRSF1, GSDME, GSKIP, GSPT1, GSTO1, GSTP1, GTF2B, GTF3C4, GTSE1, GUCD1, GUCY1A1, GYPC, H1-2, H1-3, H1-4, H1-5, H2AC11, H2AC12, H2AC14, H2AC19, H2AC20,
H2AC21, H2AC4, H2AC6, H2AC7, H2AX, H2AZ1, H2AZ2, H2BC11, H2BC12, H2BC13, H2BC14, H2BC15, H2BC17, H2BC18, H2BC21, H2BC26, H2BC4, H2BC5, H2BC9, H3-3B, H3C13, H3C7, H4C15, HADH, HADHA,
HADHB, HASPIN, HAT1, HAUS1, HAUS2, HAX1, HBS1L, HDAC2, HDAC9, HDDC2, HDGF, HDHD2, HDIP1, HEATR1, HELLS, HENMT1, HHEX, HIBADH, HIC1, HIGD1A, HINT1, HINT2, HIP1R, HIPK1, HIVEP2,
HJURP, HLA-A, HLA-B, HLA-DMA, HLA-DMB, HLA-DOA, HLA-DPA1, HLA-DQB2, HLA-DRA, HLA-DRB1, HLA-DRB3, HMCES, HMG20A, HMGA1, HMGB1, HMGB2, HMGB3, HMGCR, HMGCS1, HMGN1, HMGN2, HMGN3, HMGN4, HMMR, HNRNPA0,
HNRNPA1, HNRNPA2B1, HNRNPAB, HNRNPC, HNRNPDL, HNRNPF, HNRNPH1, HNRNPH2, HNRNPK, HNRNPL, HNRNPR, HNRNPU, HOPX, HOXA10, HOXA5, HOXA7, HOXA9, HPS4, HS2ST1, HSF2, HSP90AA1, HSP90AB1, HSPA4, HSPA8, HSPA9,
HSPD1, HSPE1, HTR1F, HVCN1, HYLS1, IARS1, IARS2, ICAM2, ID3, IDH1, IDH2, IDI1, IER3IP1, IFIT5, IFITM1, IFITM2, IFT25, IGBP1, IGF2BP2, IGFBP2, IGFBP7, IGLL5, IKZF1, IKZF2, IL12RB2,
IL2RG, IL7R, IL9R, ILF2, IMMT, IMP4, IMPA1, IMPDH2, INIP, INSIG1, INTS13, IPO11, IPO5, IPO7, IQGAP1, IQGAP2, IRAG2, IRF2, IRF2BP2, IRF4, ISM1, ITGA4, ITPRIPL1, JADE3, JAK1,
JMJD1C, JPT1, JPT2, JUP, KARS1, KATNAL1, KAZALD1, KBTBD4, KCNA3, KCNJ2, KCNK12, KCNQ5, KDELR1, KDM1A, KGD4, KHDRBS1, KHNYN, KIAA0040, KIAA0586, KIAA1143, KIF11, KIF15, KIF20A, KIF20B, KIF23,
KIF24, KIF2A, KIF2C, KIF4A, KIF5B, KIFAP3, KIFC1, KLHDC3, KLHL15, KLRK1, KNL1, KNSTRN, KPNA2, KPNB1, KRTAP11-1, KTN1, LAMC1, LANCL1, LAP3, LARP7, LARS1, LCK, LDAF1, LDHA, LDHB,
LDHD, LDLR, LDLRAP1, LEF1, LEMD3, LEPROTL1, LGALS1, LIN54, LIX1L, LMNB1, LMO4, LMO7, LPIN1, LRIG1, LRPPRC, LRR1, LRRC58, LRRC59, LSM14A, LSM2, LSM3, LSM4, LSM8, LTA, LTB,
LUC7L2, LY75-CD302, LYAR, LYPLA1, LYRM1, MACROH2A1, MAD2L1, MAD2L2, MAGED4, MAGOHB, MAK16, MAN1A2, MANEA, MAP3K1, MAP3K20, MAP3K7, MAPK1, MAPRE1, MARCHF5, MARCHF7, MARCKSL1, MARS2, MASTL, MAT2B, MATR3,
MCM10, MCM3, MCM4, MCM6, MCM7, MCMBP, MCOLN2, MCUR1, MDH1, MDH2, MDM2, MEA1, MEAF6, MED30, MEF2C, MEIS1, MELK, MELTF, METAP2, MEX3C, MGA, MGAT5, MIB1, MID1IP1, MIS12,
MIS18A, MKI67, MMAB, MMADHC, MMP12, MMP17, MND1, MOAP1, MOB1A, MOB4, MOGAT3, MORF4L1, MPC1, MPEG1, MPHOSPH9, MPZL1, MRPL10, MRPL13, MRPL15, MRPL16, MRPL24, MRPL30, MRPL36, MRPL37, MRPL39,
MRPL42, MRPL48, MRPL49, MRPL51, MRPL58, MRPL9, MRPS16, MRPS18A, MRPS18B, MRPS18C, MRPS24, MRPS35, MRPS7, MSH2, MSH6, MSI2, MTA2, MTAP, MTCH2, MTCL1, MTF2, MTHFD1, MTHFD2, MTMR10, MTPN,
MTR, MTREX, MUSK, MXRA7, MYB, MYC, MYCBP, MYH10, MYL12A, MYL12B, MYL6B, MYO18B, MYO6, MZB1, MZT1, N4BP2, NAA38, NABP2, NACA, NAE1, NAP1L1, NAP1L4, NBDY, NCAPD2, NCAPG,
NCAPG2, NCAPH, NCBP1, NCOA3, NCOA4, NCOR2, NDC80, NDRG4, NDUFA1, NDUFA11, NDUFA6, NDUFA8, NDUFA9, NDUFAB1, NDUFAF3, NDUFB3, NDUFB4, NDUFB6, NDUFB8, NDUFS3, NDUFS5, NECTIN1, NEDD8, NEK2, NEU3,
NF2, NFKB1, NFYB, NGDN, NGLY1, NHP2, NHSL1, NIBAN3, NIF3L1, NIFK, NIP7, NIPAL3, NIPSNAP1, NKD2, NLGN4X, NLRP2B, NME1, NME2, NNT, NOA1, NOAZFP, NOB1, NOG, NOL11, NOL7,
NOLC1, NONO, NOP10, NOP53, NOP58, NPM1, NPM3, NRAS, NRIP1, NRM, NSA2, NSF, NSMCE3, NUB1, NUCB2, NUCKS1, NUDCD1, NUDT1, NUDT19, NUDT21, NUF2, NUP107, NUP133, NUP153, NUP205,
NUP37, NUP43, NUP50, NUP88, NUSAP1, NUTF2, NXT1, OARD1, OAS2, OAZ1, OLA1, ORMDL3, OSBPL8, OST4, OSTF1, OTUD1, OXCT1, PA2G4, PABPC4, PAFAH1B2, PAICS, PALM2AKAP2, PALS2, PAN3, PAQR3,
PAQR4, PARK7, PARP1, PARP9, PATZ1, PAWR, PAX5, PBRM1, PCDH9, PCDHGC3, PCLAF, PCMT1, PCNA, PCNP, PDAP1, PDCD5, PDCL, PDE4D, PDE7A, PDHB, PDIA4, PDIA6, PDLIM1, PDS5A, PEBP1,
PENK, PER3, PET100, PEX19, PFDN2, PFN1, PGAM4, PGK1, PHB1, PHB2, PHF5A, PHF6, PHGDH, PHLPP1, PIGU, PIK3AP1, PIK3CG, PIK3R1, PIK3R3, PITHD1, PJA2, PLAA, PLCH1, PLEKHA2, PLEKHG1,
PLIN3, PLK4, PLRG1, PLXNC1, PMAIP1, PMPCB, PNRC2, POGK, POGLUT3, POLD2, POLD3, POLDIP2, POLE3, POLH, POLR1A, POLR1B, POLR1E, POLR1F, POLR1H, POLR2B, POLR2C, POLR2K, POLR2M, POMP, POTEF,
PPA1, PPARA, PPFIBP1, PPIA, PPIL1, PPIL3, PPM1G, PPM1K, PPP1CA, PPP1CC, PPP1R14B, PPP1R16B, PPP1R7, PPP1R8, PPP2CA, PPP2R1A, PPP2R1B, PPP3CA, PPP3CC, PPP4R3B, PRDX1, PRDX2, PRDX3, PRDX5, PRELID3B,
PRKAR1A, PRKCE, PRKCH, PRKCQ, PRKRA, PRKX, PRMT5, PRPF38B, PRPF4, PRPF40A, PRPS1L1, PRPS2, PRPSAP2, PRR11, PSAT1, PSIP1, PSMA1, PSMA2, PSMA4, PSMA5, PSMA6, PSMA7, PSMB1, PSMB2, PSMB3,
PSMB4, PSMB5, PSMB6, PSMB8, PSMB9, PSMC1, PSMC2, PSMC3, PSMD14, PSMD7, PSMD8, PTAR1, PTER, PTGES3, PTGR3, PTK2, PTMA, PTPN1, PTPN11, PTPN14, PTPRD, PTTG1, PUS3, PXK, PXMP2,
QPRT, QRSL1, RAB11A, RAB33B, RAB37, RAB8B, RAB9B, RACGAP1, RACK1, RAD23B, RAD51AP1, RAD54B, RAG2, RAI1, RALY, RAMAC, RAN, RANBP1, RANBP6, RANBP9, RARS1, RASGRP1, RB1, RBBP4, RBBP7,
RBBP8, RBM12, RBM15B, RBM18, RBM22, RBM8A, RBMX, RBMX2, RBX1, RC3H2, RCAN1, RCBTB1, RCC1, RCSD1, RDX, RECQL, REEP3, REPIN1, REPS1, RFC3, RFC4, RFC5, RFK, RFTN1, RFWD3,
RFX5, RGMB, RHEB, RHOA, RHOBTB3, RHOH, RIC1, RIMKLB, RIMS3, RIOX2, RLIM, RMND5A, RNASEH1, RNASEH2A, RNASEH2B, RNF113A, RNF138, RNF187, RNF34, RNF5, RNF6, RNPS1, RO60, RPA3, RPF2,
RPL10A, RPL11, RPL12, RPL13A, RPL14, RPL15, RPL17-C18orf32, RPL18, RPL18A, RPL19, RPL21, RPL22, RPL23, RPL23A, RPL26, RPL27, RPL27A, RPL28, RPL29, RPL3, RPL30, RPL31, RPL32, RPL34, RPL35,
RPL35A, RPL36, RPL36A, RPL36AL, RPL37, RPL37A, RPL38, RPL39, RPL4, RPL41, RPL5, RPL6, RPL7, RPL7A, RPL8, RPLP0, RPLP2, RPN2, RPRD1A, RPS10, RPS11, RPS12, RPS13, RPS14, RPS15,
RPS15A, RPS17, RPS18, RPS19, RPS2, RPS21, RPS23, RPS24, RPS25, RPS26, RPS27, RPS27A, RPS27L, RPS28, RPS29, RPS3, RPS3A, RPS4X, RPS5, RPS6, RPS7, RPS8, RPS9, RPSA, RPSA2,
RRAGA, RRM1, RRM2, RRP1B, RSBN1, RSL1D1, RSL24D1, RTCB, RTN4IP1, RTRAF, RUMY2, RUMY3, RUNX2, RUVBL1, S100A9, SAE1, SAP18, SAR1A, SARS1, SATB1, SAV1, SCAF11, SCN3A, SCOC, SDE2,
SDHA, SDHB, SDHD, SEC14L2, SEC14L3, SEC22B, SEC23A, SEC61G, SEH1L, SELENOH, SENP1, SEPTIN11, SEPTIN2, SEPTIN6, SEPTIN7, SEPTIN9, SERBP1, SERF2, SERP1, SESTD1, SET, SETX, SF3B3, SF3B5, SF3B6,
SGO1, SH3BGRL, SH3BP4, SHANK1, SHCBP1, SHISA5, SHMT2, SHQ1, SINHCAF, SKA1, SKA2, SKAP2, SKIC3, SKIC8, SKIDA1, SKP1, SLBP, SLC12A2, SLC15A4, SLC16A1, SLC19A1, SLC1A4, SLC1A5, SLC25A21, SLC25A3,
SLC25A38, SLC25A5, SLC25A6, SLC2A1, SLC35B4, SLC35F2, SLC38A1, SLC39A14, SLC39A6, SLC39A8, SLC4A7, SLC6A20, SLC71A1, SLC7A1, SLFN5, SLU7, SMAP1, SMARCA2, SMARCA5, SMARCB1, SMARCD1, SMARCD2, SMARCE1, SMC3, SMC5,
SMG8, SMIM10L1, SMIM26, SMIM29, SMU1, SMYD2, SNAPC1, SNAPC3, SNAPIN, SNCB, SNRNP40, SNRNP48, SNRPA, SNRPB, SNRPB2, SNRPC, SNRPD2, SNRPD3, SNRPE, SNRPF, SNRPG, SNU13, SNW1, SNX10, SNX2,
SNX22, SNX25, SNX3, SNX4, SNX5, SNX6, SNX9, SOAT1, SOAT2, SOD1, SOX4, SPATA9, SPDL1, SPIB, SPINK2, SPNS1, SPRY1, SPTBN2, SPTLC2, SRFBP1, SRP14, SRP72, SRP9, SRPK2, SRRD,
SRSF1, SRSF10, SRSF2, SRSF3, SRSF7, SRSF9, SSB, SSBP1, SSBP2, SSR2, SSRP1, ST13, ST8SIA5, STAG2, STAMBPL1, STARD7, STIL, STIM2, STIP1, STK17B, STK26, STMN1, STRBP, STT3A, STT3B,
STYX, SUCLG2, SUMF2, SUMO2, SUPT16H, SUPT3H, SUV39H1, SUV39H2, SUZ12, SWAP70, SYCP2, SYF2, SYK, SYNCRIP, SYPL1, TAF7, TAGLN2, TAPT1, TARS1, TBC1D14, TBC1D31, TBC1D5, TBCA, TCAF1, TCEA1,
TCF12, TCF19, TCF7L1, TCF7L2, TCL1A, TCP1, TDP2, TEC, TERF2IP, TES, TGDS, TGFBR2, TGIF2, THAP11, THAP2, THOC3, THOC7, TIFA, TIMM10, TIMM9, TIPRL, TK1, TLE1, TLE5, TM7SF3,
TMA7, TMEM106C, TMEM126B, TMEM183A, TMEM209, TMEM245, TMEM256, TMEM258, TMEM263, TMEM64, TMEM69, TMEM70, TMEM97, TMF1, TMPO, TMSB10, TMSB4X, TMTC4, TMX1, TMX2, TNFAIP8, TNFRSF13C, TNPO1, TOMM5, TOMM6,
TOMM7, TOMM70, TOP2A, TOP2B, TOX, TOX4, TP53, TP53RK, TPD52, TPI1, TPM4, TPP2, TPR, TPT1, TPX2, TRAF3IP2, TRAF5, TRAM1, TRIAP1, TRIB2, TRIM27, TRIM44, TRIR, TRMT10C, TRMT112,
TRMT1L, TRUB1, TSFM, TSNAX, TSPYL1, TTC39C, TTC9, TTF1, TUBA1A, TUBA1B, TUBA1C, TUBA8, TUBB, TUBB4B, TULP3, TXN2, TXNDC12, TXNDC17, TXNDC5, TXNL4A, TXNRD1, TYMS, UBA2, UBA52, UBASH3B,
UBB, UBE2C, UBE2D2, UBE2D3, UBE2E1, UBE2J1, UBE2L3, UBE2L6, UBE2M, UBE2N, UBE2Q1, UBE2Q2, UBL4A, UBL5, UBR7, UBTD2, UCHL3, UCK2, UFC1, UFM1, UGP2, UHRF1, UHRF2, UNG, UQCR10,
UQCRB, UQCRC2, UQCRFS1, UQCRH, UQCRQ, USO1, USP11, USP18, USP22, USP28, USP37, USP38, USP6NL, USP7, UTP15, UXT, VAMP8, VAT1L, VBP1, VDAC1, VDAC2, VDAC3, VIM, VMA21, VMA22,
VPS13A, VPS35, VPS36, VPS4B, VPS72, VRK2, VTA1, WASF1, WBP11, WDCP, WDFY1, WDHD1, WDR33, WDR36, WDR43, WDR76, WDR83OS, WDR89, WEE1, WIPF1, WLS, WNK1, WRNIP1, WWC3, XBP1,
XPO1, XPOT, XRCC5, XRCC6, XRN2, XYLT1, YARS1, YBX1, YBX3, YME1L1, YPEL1, YTHDF2, YWHAE, YWHAQ, YWHAZ, YY1, ZBTB10, ZBTB2, ZBTB21, ZBTB24, ZBTB33, ZC3HAV1, ZCCHC10, ZCCHC3, ZCCHC7,
ZCRB1, ZDBF2, ZDHHC2, ZFAND5, ZFP14, ZFP82, ZFX, ZHX2, ZMAT2, ZMYND11, ZNF100, ZNF141, ZNF184, ZNF24, ZNF254, ZNF273, ZNF277, ZNF320, ZNF367, ZNF43, ZNF439, ZNF486, ZNF493, ZNF521, ZNF610,
ZNF626, ZNF672, ZNF675, ZNF681, ZNF714, ZNF718, ZNF730, ZNF737, ZNF766, ZNF800, ZNF813, ZNF84, ZNF845, ZNF85, ZNF90, ZNF91, ZNHIT6, ZSCAN12, ZW10, ZWILCH

Study: GSE94849
